Organism: Homo sapiens
Source: KnockTF
Method: differential expression after knockdown or knockout of a transcription factor or cofactor; direction is not given

Most changed genes, in the source's order (500):
PDZD7, MUC5B, SRGAP3, RASAL3, RNF144B, ZNF836, ITGAL, NIBAN3, ST6GALNAC3, SULF1, TBC1D26, HUNK, VASH2, CALCRL, COL4A3, IYD, CDYL2, NRXN3, PHETA2, DOCK10, NLRP3, RNF125, VEGFD, TSHR, LAIR1,
LRRC34, NRP1, ARHGEF5, ACOXL, CNTN5, SYN3, MYOT, CCDC149, COL10A1, LOC149950, CHRM3, SUSD5, LIX1, PLLP, SH3RF2, EBF4, PAG1, CACNA1E, ABCA9, GPR22, UST, ANKRD44, SERPINF2, ATP2C2, ADCY2,
CORIN, UBL4B, ZNF682, HLA-L, OSTN, TACC2, ANKRD20A4P, SPTBN5, CGB7, ZIC1, MSC, CNGB3, SRPX2, PI15, GBP4, KIRREL2, LRRC49, SLC2A9, SYT1, OR2A20P, IQSEC3, PRSS30P, AS3MT, SCARNA16, ABCG1,
GRM2, TMEM105, LRRC2, IL34, RBP1, S100A5, MBP, GRIN1, BST1, KCND2, ZAP70, KCNK7, CABLES1, CIMAP1B, GPIHBP1, SPAG8, EYS, DNAI7, DAB2IP, PGM1, PDE7B, THAP10, LOC730102, DPEP1, MARVELD2,
RNF112, ADAMTS9, SH2D4B, PADI4, LRP2, FAM133A, ELAVL3, RNASE10, MYRF-AS1, ZFP57, P4HA3, DGKG, CALCA, TNFRSF11A, TMC1, MOBP, HHIPL1, GALNT17, SLIT1, HAS1, ESYT3, CSGALNACT1, IL12RB1, PNLDC1, LDB2,
MYADML2, TNFSF13B, FAM151B, PKD2L2, ALDH3A2, SGK2, CHRNA2, ANK2, FAM131B, RAP1GAP2, KLRK1, DPPA4, TBC1D29P, TMEM45B, TLCD3B, FAM41C, BARX1, CACNA1C, JPH3, CATSPERB, SEMA3D, IL7R, KCNN3, GPD1, PRKCG,
CPA2, SLC2A6, TLX2, NKD1, ANKRD31, MGAM, ZNF516, MAJIN, RAPSN, PTGES, NRG2, MGAT4A, AQP7, HSPA12A, MAP2, MYT1, CAGE1, TMPRSS11B, AMN, DNAJC22, NTN5, TDRD9, PDE6C, XAF1, LOC440028,
PURG, CLDN16, PART1, SLC17A8, ZFP2, CASP4, CASP14, MCHR1, GASK1A, C17orf107, NCAN, ADCY4, TMEM229B, FAM3B, C3orf49, TBC1D16, LMTK1, SEPTIN4, TMEM40, WWTR1, CCDC85A, FOLR3, ADAMTS17, CA7, LGALS4,
UTF1, KIF19, PRTG, LMCD1, FERMT1, DLGAP2, PDE6B, PLEKHA6, ZNF790, THSD4, TFCP2L1, KCNMA1, RAB33A, FGD3, FAM50B, CSH2, STK32B, SPATA22, NLRP4, NANOS1, ANO1, NKPD1, TTLL9, S1PR3, EPS8L3,
WDR64, TXK, CDH23, EGR2, A1CF, NPY6RP, BEAN1, TEKTIP1, C1QL1, FPGT-TNNI3K, CPLX2, DTX4, TKTL1, ZFHX2, JAZF1, USHBP1, SEMA3E, CLVS1, CHSY3, DLL1, KIRREL1, SPATA12, CCDC73, GPX5, GRHL3,
CATSPER4, ENTPD8, MYH15, NCF4, CNGA1, PTK6, RETREG1, B3GALT2, SH2D7, CARMIL3, SLC8A2, SHANK1, RASGEF1C, SNORA71C, HSD17B3, HAVCR1, MPP2, ANGPT2, HIPK4, NPR3, TMEM145, SLC39A5, ACOT2, DUOXA2, DENND2D,
LRGUK, MTRNR2L3, AEBP1, GDF1, NECTIN1, CDH8, MOV10L1, NPAS2, MUC12, HOXC13, DSCR9, ZBTB20, CGNL1, TTBK1, DISC1, IGF2, STK32A, GRM8, LOC152225, FAM138D, CAMK2A, PITX3, CD274, SHISAL1, PLCH2,
SGCB, KLHL30, FAM153A, PRKD1, ADARB2, ABCA1, CBY3, TMEM200B, STBD1, BTBD18, ZSCAN23, OR2T8, GRIP1, DOP1B, PDZD9, TFPI2, C19orf33, DQX1, RHBDL3, PRDM16, PCDHGA1, SHD, ULK2, MBOAT4, SULT2A1,
ARSL, LOC440173, SERPING1, KCNV2, LRRC36, SOHLH1, NEU4, CLIP4, NPHP1, UPK1A, CDHR2, ABCB1, TTC39C, HHAT, SLC12A3, PLAAT2, MTTP, PDLIM3, LAMC3, KMO, PARVG, F2RL1, VSIG2, GJC1, WDR86,
SLC30A8, DNAH7, SERPINE2, DNAJB7, OCA2, CIMAP1D, ST3GAL6, TNS3, TRIM39-RPP21, CKM, MUC6, SVIL, APOC1P1, OR51M1, SLC25A18, ANGPTL1, ZNF750, LY86-AS1, KLF2, ATL1, GZMH, PRSS36, KCNK6, MACROH2A2, DMRTB1,
PPP2R2B, AGBL4, PSORS1C1, FABP5P3, SCRT1, MCOLN3, EVPL, GJB5, RORA, BIN2, PSD3, SELENOV, LOC344967, C2orf81, C1QTNF9B, CYTH4, FBXL16, FAM161A, ZP1, SNORA40, SFTPB, RXFP4, TRIM55, TRIM46, DGKI,
SYNPO, HPCA, SPATA31G1, NT5C1B, PYY, TMEM221, RARB, PLCL2, CD79A, LRRC17, SGCE, DPY19L2, TWIST1, TMEM88, SEMA3G, AKR1B10, H3C7, BTN1A1, HPR, CDK14, PLEKHA7, FMO4, TMEM63C, C22orf15, TMEM220,
ITGA3, TBC1D3C, MARCKS, CCDC154, LEP, ACTL9, SULT4A1, ZNF853, CDKL5, HYDIN, TDRD6, DOC2A, HPX, KCTD19, C11orf65, BTBD6, IFFO1, FZD3, SPP1, FRMPD2, NRCAM, MATCAP2, DDAH1, PALM2AKAP2, SLC39A2,
LRRC32, ZNF382, FER1L6, TGFB2, EPSTI1, COL21A1, CCDC81, MNX1, PRICKLE1, SIPA1L2, ARHGEF4, HCG9, MORC4, HTR4, APOLD1, CDHR1, HLA-F, AKR7L, NAGS, ASCL2, TRIM2, RSPH1, CRIP1, MYO1A, H3C12,
TMEM232, ACTA2, FGFR1, COPZ2, MPO, ROS1, PDGFRL, GLI3, TULP1, ENPP2, FBN2, UNC80, FAT3, THBS2, TEKT2, PNPLA3, CACNA1B, NCAM1, RIMKLA, PCLO, OGN, GJA3, GCM1, CASQ1, LEFTY2

Perturbed factor: TAL1 (DataSet_02_201)
